Organism: Homo sapiens
Source: Harmonizome dataset LINCS L1000 CMAP Signatures of Differentially Expressed Genes for Small Molecules
Set type: small molecule perturbation
Association: gene-small molecule associations by differential expression of gene following small molecule perturbation
Measurement: gene expression by L1000 assay

Increased expression (171):
AKR1C1, INHBB, OSER1, NTRK2, INSIG1, MT1E, ZBTB35, CD55, ICAM1, BTG2, KLF4, LGALS8, TARS1, FAM162A, ETS1, PPP1R15A, EGR1, NUP58, DDIT4, RIOK3, ME1, STC2, MAP1LC3B, TUFT1, TNFAIP3,
DDIT3, PKM, NUPR1, JUND, CFD, PGK1, ENO1, SLC30A1, CDKN1A, CHI3L1, ATF4, HSPA6, PCK2, TMEM45A, FOSB, PMAIP1, FYN, CHAC1, CXCL8, ZNF12, GADD45B, AK4, BHLHE40, MMP1, PDGFA,
BNIP3L, RIT1, PJA2, DNAJB2, ANKRD12, HK2, SEC24A, ASNS, TXNIP, DNAJB9, ARHGEF2, SPAG9, IFI27, IER2, PFKFB3, 1060P11.3, RNMT, F3, VEGFA, KDM3A, RNASE4, LAMB3, MXI1, NAMPT, HBB,
HSPA13, GCH1, TSC22D3, MYLK, H2BC12, SOD2, JCHAIN, CHI3L2, P4HA1, GUSBP3, G0S2, NDRG1, P4HA2, SLC2A3, HILPDA, SFN, SKAP2, TFF3, JUN, GLRX, LOX, MAFF, IGFBP3, SLC38A1, LARP6,
XBP1, IFRD1, CLEC2B, PDK1, CHIC2, GEM, ELL2, BAG3, CCNB1IP1, ISG20, JUNB, ITM2A, BTG1, RLF, GBE1, SCD, FOS, MT1X, GPI, TXNL4B, NGRN, SLC7A11, NEFL, PLOD2, MT1M,
INSIG2, RHOB, MCL1, SAT1, TNFRSF10B, UFM1, KRT17, WSB1, TNIP1, ALDOC, EVI2A, DNAJB1, TNFSF10, ENO2, RHOH, KLF10, CASP7, ABHD4, BNIP3, TNNT1, ZFP36, PDGFRL, DUSP1, MMP10, GADD45A,
NPC1, TRIB3, LITAF, PFKP, CTH, EGLN3, SLC12A2, IER5, EFNA1, HMOX1, KLHL24, NR4A1, STK17A, ATP2B1, S100P, ACKR3, NFIL3, ATF3, COXFA4L2, ADM, GRAMD2B

Decreased expression (75):
- ALDH3A2 (aldehyde dehydrogenase 3 family member A2)
- ANPEP (alanyl aminopeptidase, membrane)
- AURKA (aurora kinase A)
- B3GNT1
- CA12 (carbonic anhydrase 12)
- CCNA2 (cyclin A2)
- CCNB1 (cyclin B1)
- CCND1 (cyclin D1)
- CCNF (cyclin F)
- CD24 (CD24 molecule)
- CDK1 (cyclin dependent kinase 1)
- CEMIP2 (cell migration inducing hyaluronidase 2)
- CENPA (centromere protein A)
- CHGB (chromogranin B)
- COLEC12 (collectin subfamily member 12)
- CRYBG1 (crystallin beta-gamma domain containing 1)
- CSGALNACT1 (chondroitin sulfate N-acetylgalactosaminyltransferase 1)
- CYP1B1 (cytochrome P450 family 1 subfamily B member 1)
- DLGAP5 (DLG associated protein 5)
- DNAAF2 (dynein axonemal assembly factor 2)
- ERBB3 (erb-b2 receptor tyrosine kinase 3)
- FARP1 (FERM, ARH/RhoGEF and pleckstrin domain protein 1)
- GINS1 (GINS complex subunit 1)
- GPD1L (glycerol-3-phosphate dehydrogenase 1 like)
- GPSM2 (G protein signaling modulator 2)
- GRB14 (growth factor receptor bound protein 14)
- HMGA2 (high mobility group AT-hook 2)
- HPGD (15-hydroxyprostaglandin dehydrogenase)
- ICMT (isoprenylcysteine carboxyl methyltransferase)
- IGFBP7 (insulin like growth factor binding protein 7)
- IRS1 (insulin receptor substrate 1)
- KANK1 (KN motif and ankyrin repeat domains 1)
- KIF18B (kinesin family member 18B)
- KIF20A (kinesin family member 20A)
- KRT13 (keratin 13)
- KRT7 (keratin 7)
- LAMA4 (laminin subunit alpha 4)
- LAMB1 (laminin subunit beta 1)
- LAMC1 (laminin subunit gamma 1)
- LY6E (lymphocyte antigen 6 family member E)
- MOK (MOK protein kinase)
- MTCL1 (microtubule crosslinking factor 1)
- MTERF3 (mitochondrial transcription termination factor 3)
- MYOF (myoferlin)
- NEK2 (NIMA related kinase 2)
- NPTX2 (neuronal pentraxin 2)
- NPY (neuropeptide Y)
- NR2F2 (nuclear receptor subfamily 2 group F member 2)
- NRP1 (neuropilin 1)
- NUSAP1 (nucleolar and spindle associated protein 1)
- PBX1 (PBX homeobox 1)
- POLE2 (DNA polymerase epsilon 2, accessory subunit)
- POSTN (periostin)
- PPARG (peroxisome proliferator activated receptor gamma)
- PRSS23 (serine protease 23)
- PSRC1 (proline and serine rich coiled-coil 1)
- QPCT (glutaminyl-peptide cyclotransferase)
- RERE (arginine-glutamic acid dipeptide repeats)
- SERPINE2 (serpin family E member 2)
- SMARCA1 (SNF2 related chromatin remodeling ATPase 1)
- SNCA (synuclein alpha)
- SORL1 (sortilin related receptor 1)
- STON1 (stonin 1)
- TBC1D4 (TBC1 domain family member 4)
- TIPARP (TCDD inducible poly(ADP-ribose) polymerase)
- TLE1 (TLE family member 1, transcriptional corepressor)
- TM4SF1 (transmembrane 4 L six family member 1)
- TNFRSF21 (TNF receptor superfamily member 21)
- TOP2A (DNA topoisomerase II alpha)
- TPM1 (tropomyosin 1)
- TSEN2 (tRNA splicing endonuclease subunit 2)
- TSPYL5 (TSPY like 5)
- TWIST1 (twist family bHLH transcription factor 1)
- USP13 (ubiquitin specific peptidase 13)
- WWTR1 (WW domain containing transcription regulator 1)

Gene list: BRD-K60870698_-666_A375_6.0_h_10.0_um
